Organism: Homo sapiens
Source: Enrichr library Ligand Perturbations from GEO
Set type: genes differentially expressed after treatment with a ligand
Resource: http://www.ncbi.nlm.nih.gov/geo/

Up-regulated or higher (307):
ABCG3L4, ACSL4, ACSL5, AGRN, AKIRIN1, AKR1A1, ALCAM, AMBP, ANXA4, ARG1, ARHGAP8, ARPC3, ARPC5, ARRDC1, ATP1B1, ATP2A3, ATP5F1A, ATP5MC3, ATP8B1, B2M, B3GALNT1, BACE2, BAIAP2L1, BCL10, BCR,
BIRC3, BLOC1S2, CACYBP, CAND1, CCL20, CCNG1, CD69, CERT1, CHCHD2, CHGB, CHMP5, CHORDC1, CISD1, CKMT1B, CKS2, CLIC1, CLTRN, COX17, COX7C, CPE, CSTF2T, CXCL1, CXCL10, CXCL11, CXCL16,
CXCL2, CYCS, DDIT3, DDX5, DHX15, DNAJA1, DSEL, DTX2, DTX3L, DZIP1L, EEF1B2, EEF1E1, EIF1AX, EIF2AK2, EIF3B, EIF3E, EIF3F, EIF3G, EIF3I, ELF3, ELOB, ENC1, ENO1, ETV3, EXOC6,
EZR, F11R, FABP5, FAS, FAT1, FAU, FHL2, FNDC3B, FRMD8, FYRD1, G3BP2, GADD45A, GBP2, GCGR, GLRX3, GLUL, GPBP1, GRAMD2B, H2AZ1, HMX1, HOPX, HS2ST1, HSPA5, HSPD1, IAPP,
ICAM1, IER3, IFI44L, IFNGR1, IFNGR2, IGF1R, IGFBP7, IL13RA1, INTS13, IRF1, ISCU, JAK2, JPT2, KPNA2, LASP1, LGALS3BP, LGALS9, LMBRD1, LOC100360150, LOC100363331, LOC100363783, LOC100365106, LOC100910973, LOC100911177, LOC500956,
LOC678880, LOC681419, LOC688473, LOC691807, LONP2, LRP11, LRRC42, LTB, LY6E, MANBA, MAP2K3, MAPK6, MAPKAPK2, MBD1, MCL1, MED21, MFN2, MGST1, MICALL2, MICOS10, MORF4L2, MRPL12, MRPL22, MTERF3, MVP,
MYCBP2, NACA, NDFIP2, NDUFB1, NDUFB5, NEURL3, NFKB1, NFKB2, NFKBIA, NFKBIE, NFKBIZ, NME1, NPDC1, NPTN, NRP1, NT5C3A, NUB1, NUP153, NUP210, ODC1, OGFR, OST4, P4HB, P8, PACC1,
PAK4, PARK7, PARP14, PARP8, PAWR, PCP4, PDCD10, PDCD5, PDE9A, PDZK1IP1, PGAM1, PIM2, PITPNB, PLEKHM1, PLPP1, PPP1CC, PPP4R2, PSMA2, PSMA5, PSMA6, PSMA7, PSMB1, PSMB2, PSMB4, PSMB9,
PSME1, PSME2, PTBP3, RABGGTB, RAN, RAP1GAP2, RAPGEF5, RARS1, RBBP7, RBM47, RELT, RGD1305592, RGD1307752, RGD1310553, RGD1562079, RGD1563091, RGD1565002, RIPK2, RIPK4, RNF115, RNF14, RPL12, RPL15, RPL17, RPL18A,
RPL22L1, RPL27, RPL32, RPL35, RPL37, RPL41, RPL5, RPL7A, RPLP0, RPLP1, RPN1, RPS10, RPS15, RPS15A, RPS16, RPS17, RPS18, RPS21, RPS25, RPS4X, RRAS2, RRBP1, RT1-M3-1, S100A10, S100A5,
SAT1, SDC4, SDF4, SEC61G, SEMA4A, SEMA4B, SHQ1, SLC2A2, SLC37A1, SLC39A1, SMIM3, SMPD3, SNRPEP2, SNX25, SOD1, SOD2, SPINT1, STARD5, STAT3, STING1, STMN3, STX7, SUN2, SYNJ1, TCAF2,
TCP1, TFRC, TIAL1, TJP2, TJP3, TLCD4, TMEM147, TMEM252, TMEM50A, TNIP1, TOMM7, TP53, TP53INP2, TRA2B, TRAF4, TRIM5, TXN, TYK2, UBA2, UBA52, UBB, UBD, UBE2E3, UBE2L6, UGDH,
UQCRH, VAMP3, WDR77, XBP1, YBX1, YWHAG, ZC3H12A

Down-regulated or lower (293):
RWDD4, LOC100912446, HCFC1R1, ZFP706, CPEB4, NEDD4, EIF4A1, PFN1, PCBP2, SERINC1, FKBP1A, CYTH2, LOC501091, DPYSL2, RALY, SEL1L, IRS2, SCT, OCIAD1, MT-CO2, RPS2, PDAP1, ARL6IP5, CBX6, MAPK8IP1,
EIF1, RGD1566052, PAFAH1B1, DCTN3, HNRNPA0, NPM1, HMGB3, PCSK1N, SWI5, PHTF2, DYNLL2, RABAC1, CAP1, LOC100363838, KLHL7, KIT, RNF10, SLC9D1, PBX2, HADH, GPD1, MARK3, GNB2, TMEM248, MID1IP1,
PEBP1, CS, SEPTIN9, MTCH1, DISP2, CIC, POC1B, SLC25A1, TMEM109, ARF1, PGRMC1, LOC691995, RPL31, GNAS, AKR1C19, CNN3, HIRA, PRNP, TPM4, POR, NUDT4, HNRNPK, RTN4, SRSF1, SLC25A52,
NONO, ACTB, ATP2B1, GIP, INS1, FUS, KMT5A, SNHG4, CD164, NRSN1, ST3GAL1, BTG3, PRKAR1A, SEC24D, RIMBP2, GLUD1, IQGAP1, PRPF19, IL6R, AP1S1, NR4A2, HNRNPUL1, WDR6, GDE1, BMP3,
TXNIP, NDUFA3, LSM2, ATP6AP1, TUBA1C, EIF4B, PSAP, PPP2R1A, PLCXD3, ELOVL2, ETV1, TSHZ1, VWA5B2, PTPRN, SNRPD3, DHX9, RNASEK, VDAC1, DOCK11, SLC25A36, PRRC2A, AP1S2, DAZAP2, RC3H2, RUNX1T1,
PTBP1, NEUROD1, CCDC61, CASR, NAP1L5, AP2B1, FGL2, GRINA, DHFR, PRPH, ATP6V0C, LOC100912093, KRAS, MT-ND3, ADRA2A, ATP6V1B2, QDPR, INSIG1, DYNLL1, RAB5C, CYB5R3, HNRNPD, NDRG1, CREB3L1, MAP3K12,
GARS1, FIS1, COX7B, SMIM24, SYT5, ERH, SYVN1, BSG, EIF4G2, HNRNPU, APP, LRRC73, SNCB, LAPTM4A, TSLIG3B, PRDX1, UBQLN1, GUCY2C, LOC301124, CD63, SRSF5, NHERF1, TNS3, PAICS, COXFA4,
ZH16, MAP1B, VGF, YWHAZ, STC1, B4GALT6, GPRIN1, MCM4, PTMA, PCBD1, PTPRS, RHOA, TMEM130, UBE2S, GHR, UGT8, UMPS, EPM2AIP1, ATF5, TMEM98, HSP90AB1, FOXA2, HNRNPAB, MCF2L, PRSS23,
CFL1, RNF44, DDX41, UCP2, MLXIPL, SSR4, PDIA3, SNRPN, LOC683077, TAGLN2, GPI, ETNK1, EIF5A, ST6GAL1, ALDH18A1, MT-ND2, ACLY, ANP32B, MBNL2, TPT1, KDELR1, ATP1A1, HBEGF, MT-ND1, ATP5PF,
TM4SF4, ATL2, MAGED1, HNRNPA3, PPP1CA, CCK, EEF1A2, AP2M1, GCG, HSP90B1, TENT5A, CSRP2, LPCAT3, COX5B, LOC363306, TMED9, SETD8-PS1, MT-CYB, KDELR2, TTYH3, HRAS, NUCB2, GANAB, TMBIM6, OGA,
CALM3, CD99, ATP2A2, SCD, CDK2AP1, HNRNPL, LDB1, NUDT11, RGD1306058, MKNK2, COX6A1, CALML4, RAD23B, DBI, NKX2-2, GAST, RESP18, MT-CO1, MARCKSL1, FAM120A, GAPDH, SELENOK, SUOX, PREPL, INA,
DCTN1, YTHDC1, CCNA2, SQLE, TMED2, CHGA, REEP6, HNF1A, HAP1, PRLR, UBL3, PRELID1, RAB3A, APH1A, OXR1, ENTPD3, IFI27, DHX40

Gene list: Interleukin 1β_rat_insulinoma cell line_GDS4332_ligand:184
Study: GDS4332
